# KLC2

Organism: Homo sapiens
Source: Harmonizome dataset CM4AI KOLF21J CRISPRi Gene Perturbation Atlas
Set type: gene perturbation
Association: gene-gene perturbation associations by differential expression of gene A following perturbation of gene B
Measurement: gene expression by RNA-seq

kinesin light chain 2. Kinesin is a molecular motor that generates ATP-dependent movement of vesicles and organelles along microtubules. Kinesin consists of 2 light chains, such as KLC2, and 2 heavy chains (see KIF5B; MIM 602809) in a 1:1 stoichiometric ratio (Rahman et al., 1998 [PubMed 9624122]).[supplied by OMIM, Mar 2008] (NCBI Entrez Gene Database, 64837)

Increased expression (267):
CD6 WNT3A ZNF467 SERPINE3 DEGS2 RIMBP2 RASA4B PEAR1 AZGP1 NRAP MTTP DSG3 PAX8 ZFP57 TRIM15 AGTR1 SOX1 MYBPHL NOTO NPAP1 CDH5 SCGN MS4A4E GPR52 SERPINA11
ANKRD22 CYP2A13 PAX9 PAX7 SHE NPIPA8 MRO CRYGB B3GNT9 ATOH7 MYO16 LGALS4 GALR2 CLCN1 OVCH2 PRR22 SPDYE11 F2 NFAM1 TNFSF10 REN TRAT1 THRSP CXCL2 ADAMTSL5
SFTPB ZNF556 RPL3L SHISA7 NXPH3 SLC22A9 CIMAP2 PHF24 PNLIPRP1 ADGRG3 OR2T8 SPRR2F CEACAM8 SLC2A5 LMNTD1 TMPRSS4 PAPOLB PIRT NHLH1 ALPG SMIM38 OR56B2 TEX53 SPEGNB LRRC8C-DT
MINDY4B H3C3 TMEM272 TEX13D DUSP29 TRARG1 RTL9 GK3 XKRX MAGIX CBLN3 CALCA PSAPL1 CATSPERQ EDAR NXPE4 NXPE1 PTPRH TMEM229A DDX43 TBX22 WEE2 NHLRC1 HSPB6 OSTN
CSAG2 SDR16C5 MROH5 TUBA4B DYNAP ASIC4 NOXA1 PNPLA1 LRRC71 KCNT1 RUNX3 GPR75 SGCA IGLL1 SMIM17 FBXO39 APOH DUSP26 COL9A2 SLC17A8 MYF6 CTF1 TMEM132D DCAF12L2 DEFA5
ECM1 KIF4B TCF21 CSPG4 OTOP2 ZMYND15 SYNGR4 EMP1 PMP2 KCNK3 SNRNP200 HLA-DOB PKHD1L1 ANKRD63 COX6A2 CYS1 GLOD5 MAMLD1 NIPAL4 KAZALD1 EME2 RETNLB BTNL2 SFRP5 SIAH3
IL19 IL40 P2RY13 SHISA8 FATE1 LYG2 PIH1D2 RTBDN ALOX15B MS4A12 RIIAD1 ERVV-1 HTR4 ADCY4 FRMPD2 GOLGA8K MMP12 PADI1 ASCL1 AOC1 TCN1 ANPEP CPN2 TTC29 NKPD1
CEACAM21 LRRC38 GRAPL EFCC1 SUN3 ACKR1 TBPL2 CLEC1A CFAP126 ORM1 CFB FITM1 VTCN1 TRPM2 TRPM8 PITX2 NYX GLT6D1 ZNF534 EBI3 RAB7B ARHGEF25 IGFBP5 APC RENBP
DEPDC1 SLC26A3 DYRK1A CBX4 EIF3K STXBP5 TCP10L SCN4A SHROOM2 KLHL21 CAND2 RBM43 SLC12A2 FOXP1 BATF2 CDHR4 MST1 POU3F4 BAZ2B ADAMTS20 CMC1 UTP20 PHKA2 GLB1 OR6A2
ASB2 ZDHHC18 TICAM2 CDH9 GDPD5 SLC46A1 C1QTNF7 C19orf73 SH2D7 CSF1 PKD1L1 CTDSP1 FAM117A DPY19L4 UBE2L6 MSI1 COG7 ARHGAP25 ATP11B UPP1 TTC7A UBR5 FLT1 EID2 CEP104
RBL2 GMNN POLD3 ARHGAP28 LDAH RSPO2 NDUFS2 TIMP3 DGCR8 MLH3 BEND7 CTHRC1 CEBPG UBL3 GPBP1L1 MICU3 DALRD3

Decreased expression (110):
BMPER, ZNF284, ASPG, ELAVL3, VWA5B1, STX19, MUC16, SELENBP1, UPK2, CHMP1B, TRAF6, HNRNPH2, CYLD, SPIN4, C16orf54, GDA, FGF16, MSANTD1, SOX7, ACRBP, CCL5, GPR183, CCDC63, KYNU, CCDC38,
FAM110D, LGR5, B3GNT3, B3GNT4, IL18R1, PCDHB12, PCDHA13, HSH2D, ZNF750, FKBP6, IL11, NOTCH4, FRAT1, ABTB1, ADAM8, PF4, CRYBA4, KLHDC1, AHRR, KCND1, CCNT2, PRRT1B, MYH15, LRFN3, SCO1,
SCUBE1, MAP1LC3B2, GAB1, ALK, TMEM187, JOSD2, CRLF2, PCDHA9, NRXN3, PHLDA1, MTF2, H3C4, CDNF, DIO2, FRZB, SNRPD1, DDX49, TWIST2, SKAP1, GPR158, ITPR3, CNNM2, LAMC2, KIAA0232, NSMAF,
AKT1, CENPO, PLAGL2, NAT14, ASB7, DENND4B, DDT, ACE, MAP6D1, NPM2, NUDT17, SIRAL2, GLG1, MAGI3, SFXN1, GOLGB1, ASB1, PTP4A2, SEMA7A, TXK, GFRA1, SRP19, CRB2, CD63, ARMC3,
DECR2, UGT3A2, FEM1B, FAM47E, SRGAP3, TMEM240, INAFM1, UBA6, ACADM, FSD2
